Gene list: LJP008 HCC515 24H-dasatinib-10
Species: Homo sapiens
Database: Enrichr library LINCS L1000 Chem Pert
Set type: genes differentially expressed after treatment with a drug or compound
Resource: https://clue.io/

Up-regulated or higher (51):
ALCAM, ALDH3A2, ATP2B1, CBS, CFB, CPS1, CSGALNACT1, CTH, CYP4B1, DAPK1, EMX2, EPCAM, GAB2, GK, HAL, ITPR2, JCHAIN, KDELR3, KLF6, LILRB4, MAGED1, MAP7, MCTP1, ME1, MPP1,
MUC1, NUPR1, OXTR, PAPSS2, PBLD, PCK1, PDCD4, PDZK1, PEBP1, PECR, PHGDH, PRKCH, PSAT1, PYCR1, QPRT, RARRES1, RCAN1, SLC1A1, SLC7A11, TENT5A, TLR4, TRD, TRDV3, UCHL1, VAT1,
XBP1

Down-regulated or lower (33):
- CCL2 (C-C motif chemokine ligand 2)
- CCND2 (cyclin D2)
- CXCL1 (C-X-C motif chemokine ligand 1)
- CXCL14 (C-X-C motif chemokine ligand 14)
- EFEMP1 (EGF-like fibulin extracellular matrix protein 1)
- ENC1 (ectodermal-neural cortex 1)
- EPHA2 (EPH receptor A2)
- EZH2 (enhancer of zeste 2 polycomb repressive complex 2 subunit)
- FGFR3 (fibroblast growth factor receptor 3)
- FN1 (fibronectin 1)
- FOSL1 (FOS like 1, AP-1 transcription factor subunit)
- GJA1 (gap junction protein alpha 1)
- HES1 (hes family bHLH transcription factor 1)
- HILPDA (hypoxia inducible lipid droplet associated)
- HOPX (HOP homeobox)
- IGFBP5 (insulin like growth factor binding protein 5)
- IGFBP7 (insulin like growth factor binding protein 7)
- JMJD6 (jumonji domain containing 6, arginine demethylase and lysine hydroxylase)
- LGALS1 (galectin 1)
- MGP (matrix Gla protein)
- MMP12 (matrix metallopeptidase 12)
- MSH6 (mutS homolog 6)
- PHLDA2 (pleckstrin homology like domain family A member 2)
- PMP22 (peripheral myelin protein 22)
- POSTN (periostin)
- RRM2 (ribonucleotide reductase regulatory subunit M2)
- SPARCL1 (SPARC like 1)
- TNC (tenascin C)
- TRIM2 (tripartite motif containing 2)
- VCAN (versican)
- VPS72 (vacuolar protein sorting 72 homolog)
- WNT5A (Wnt family member 5A)
- ZWINT (ZW10 interacting kinetochore protein)
